Organism: Homo sapiens
Source: LncRNA2Target, expression changes after lncRNA knockdown or overexpression

Genes that go up (849):
ABCB4 ABCC1 ABHD14A ABL1 ACVR1B ACVR2A ADA ADAM12 ADGRA2 ADGRB2 ADGRG1 ADIRF ADPRM ADSS1 ADSS2 AEBP1 AGPAT1 AGRN AGTRAP AHNAK2 AHRR AK4 AKR1C2 ALDH3B1 ALKBH5
AMFR ANG ANGPTL4 ANKMY2 ANKRD13C-DT ANKRD37 ANXA10 ARAP1 ARHGAP44 ARHGEF40 ARHGEF9 ARL14 ARRDC2 ARSA ARSB ARSD ASB3 ASGR2 ASIC1 ASS1 ATF5 ATG2A ATOSB ATP23 ATP6V1G1
ATP8B2 B3GNT9 B4GALT1 BACE2 BAG6 BAIAP2-DT BAMBI BAX BBLN BCKDHA BCL10 BDH2 BEX1 BID BMF BNIP3 BNIP3L BRD3 BTG3 C11orf96 C17orf100 C19orf18 C1orf54 C3 C5orf46
C6orf52 C8orf82 CA11 CA12 CA5A CA9 CACNA1A CACNA1G CADM1 CALHM2 CAPN5 CARD18 CARD19 CASP7 CASTOR1 CBLN3 CCDC102A CCDC186 CCDC8 CCDC92 CCK CCL5 CCNB1IP1 CCR1 CD151
CD248 CD320 CD55 CD96 CDC42SE1 CDH13 CDIP1 CDKN1C CDO1 CELSR1 CEP68 CEPT1 CERCAM CFAP263 CFAP36 CFAP68 CFAP96 CFAP99 CFD CFH CGNL1 CH25H CHASERR CHIC2 CHID1
CHRNA9 CHST12 CHST14 CIMAP1B CLDN23 CLEC11A CLIC3 CLIP2 CMTM3 CMYA5 CNFN CNGA3 COL5A1 COL7A1 COL8A2 COXFA4L3 CPE CPQ CPSF4 CPZ CRIP1 CRLF1 CRNDE CRYL1 CSF3
CSNK2A2 CST3 CST4 CST7 CSTA CTBP1 CTBS CTDSP1 CTNNB1 CTRB2 CTSD CTSF CTSH CTTN CXCL14 CXCL3 CXCL5 CXCL6 CYB5D2 CYBA CYP2A13 CYSTM1 CYTL1 DAAM1 DAAM2
DACT1 DACT3 DARS1 DBP DCAKD DCHS1 DCP1B DDR1 DEAF1 DELE1 DEPP1 DEPTOR DGAT2 DHRS3 DLG5 DLX1 DMRTB1 DNAAF11 DNAJC28 DNAL4 DNM3OS DOCK6 DORIP1 DPP7 DPT
DPY19L2P3 DPYSL4 DRAM2 DTWD1 DUSP28 DUSP4 DUSP9 DVL3 DYM DYNC2I1 DYNLRB2 DYNLT3 DYRK2 EBAG9 ECH1 ECHDC3 ECM1 EDEM2 EDNRA EFEMP2 EFNA3 EFS EGFL7 EGLN1 EIF3J-DT
EIF5A ELF2 EMC10 ENO2 ENPP5 ENTREP3 EPB41L4A-AS1 EPHB4 ERGIC1 ERGIC3 ETFB EVA1C EXOSC6 F11R F8 FAAH2 FAM110B FAM117B FAM149A FAM162A FAM228B FAM230I FAM89A FANK1 FBLN1
FBLN2 FBLN7 FBRSL1 FBXL16 FBXL20 FBXO32 FBXO41 FKBP10 FKBP11 FKBP2 FLJ30064 FMOD FNBP1L FNDC1 FNDC11 FNTA FOXO1 FRMD6-AS1 FYN G0S2 GAA GABARAPL1 GABRE GAL GALNT18
GAREM1 GARIN5A GAS7 GATA6 GBE1 GBGT1 GCA GCM2 GFOD3P GFPT2 GID4 GID8 GLDN GLIPR2 GLIS1 GNE GNPTG GOLGA8A GPR137B GPR153 GPR155 GPRC5C GPT GRAMD1A GRAMD4
GRB10 GRINA GRN GSDME GSEC GSTA4 GSTM5 GUCD1 GUSB H1-0 H1-10 H1-2 H2AC8 H2BC5 H6PD HCFC1R1 HCST HDAC5 HEBP1 HECA HERC5 HILPDA HIRA HK2 HLA-A
HLA-F HLA-G HLX HNMT HNRNPL HOXB2 HOXC11 HOXC13 HSD11B1 HSD11B1L HSPA1L HSPB2 HSPB6 HTRA1 HYAL3 IDUA IFI27 IFI27L1 IFI30 IFI6 IFNGR2 IFRD1 IFT54 IL13RA1 IL13RA2
IL15RA IL33 IMMP2L IMPA2 INAFM1 ING4 INSYN1 INTS6-AS1 IRAG1-AS1 IRF2BP2 IRF2BPL IRX2 ISLR ITGB5 JAM2 JARID2 JRKL JUNB KANSL1-AS1 KCNK15 KCNT2 KCTD15 KDM3A KDM5B KDR
KIAA1671 KIAA1755 KIF9-AS1 KIZ KLF11 KLF13 KLF7 KLHL24 KRABD5 KRTAP4-5 KRTAP8-1 KY LAMB2 LARGE1 LARP6 LDAF1 LDB1 LEPROT LETMD1 LGALSL LHPP LIMK1 LIN7B LINC00339 LINC00520
LINC00663 LINC00847 LINC00849 LINC00968 LINC00973 LINC01119 LINC01139 LINC01898 LINC02210 LINC02381 LLGL1 LOC100049716 LOC100270804 LOC100287576 LOC100287896 LOC100505715 LOC100506071 LOC100506922 LOC100507353 LOC100507403 LOC100507547 LOC100507564 LOC100996494 LOC283070 LOC401052
LOH12CR2 LONRF1 LRFN1 LRMDA LRP3 LRP4 LRRC2 LRRC32 LRRC56 LRRC75B LRRC8E LTBP3 LYPD3 LYRM9 MACROD1 MAF MAFB MAML3 MAN1C1 MAN2B1 MAP1LC3A MAP1S MAP2K2 MAP3K4 MAP4
MAPK7 MARK4 MAST3 MBL1P MCHR1 MDGA1 MDK MEGF6 METRNL MEX3B MEX3D MGP MID1IP1 MIDN MIF MIR210HG MISP3 MLH3 MMP10 MMP12 MMP14 MMP19 MRC2 MT1X MT4
MTHFD2 MXD4 MXI1 MXRA7 MYL5 MYLK4 MYO1E MYO1G MYO6 N4BP1 NARF NATD1 NCK2 NCKAP5L NDNF NDRG1 NDRG4 NDUFA7 NEFL NEFM NEK6 NENF NES NFE2L3 NFKBIA
NINJ1 NIPSNAP3B NISCH NMB NME3 NME4 NME5 NOA1 NOL3 NOP53 NPBWR1 NPDC1 NPHP4 NPR2 NSMCE1 NTNG2 NUP214 OCEL1 ODAD2 OFD1 OGFOD3 OLFM1 OPN3 OR3A3 ORAI3
OSBPL5 OSER1-DT OTOS OTUD1 OXLD1 OXT P4HA1 P4HA3 PAIP2 PAQR7 PARP6 PAXIP1-DT PCAT6 PCDHB16 PCDHB2 PCDHB5 PCDHB7 PCDHB8 PCED1A PCGF2 PCK2 PCSK1 PCSK5 PDCD4 PDGFA
PDIA5 PDK2 PDK4 PEDS1 PELI3 PEX5 PF4V1 PFKFB4 PFKL PGLS PHC2 PHETA1 PHF1 PHF21A PHF5A PIGC PIGP PIGT PIGV PIK3CD PIPOX PLA2G4C PLBD1 PLBD2 PLCG1
PLD2 PLD3 PLEKHM2 PLIN2 PLOD1 PLPP2 PLPP4 PLXND1 PMEPA1 PMFBP1 POLR1D POM121L9P POPDC3 PPIC PPM1M PPP1R13L PPP1R26-AS1 PPP1R36 PPP3CA-DT PRDM1 PRDX4 PREX1 PRG2 PRICKLE2 PRKCZ
PRR5 PSME1 PSTK PTGDS PTGIS PTK7 PTOV1 PTPRF PTPRS PTPRU PXYLP1 PYY R3HDM2 RAB11B-AS1 RAB12 RAB20 RAB33A RAB40B RALGDS RANBP17 RARRES2 RASD1 RBM43 RBP1 REEP6
RELA RELB RENBP RETREG2 RETREG3 RFPL2 RFTN2 RGL1 RGL2 RGMA RHOU RIN1 RIN3 RNASET2 RNF121 RNF128 RNF13 RNF130 RNF141 RNF187 RNF32-DT RNF44 RNLS ROBO3 RPP25
RPP25L RPPH1 RRAGD RRAS RSPH9 RUBCNL S100A2 S100A6 SAT1 SBSN SBSPON SCAPER SCARB1 SCARNA2 SCN1B SCN5A SCO2 SELENOM SELENON SEMA4C SEPTIN9 SERPING1 SERPINI1 SEZ6L2 SFRP4
SFXN1 SGCG SGPL1 SH3BGR SH3GL2 SHANK3 SHFL SHISA4 SIAH1 SLC12A7 SLC15A4 SLC25A21-AS1 SLC25A26 SLC25A28 SLC25A36 SLC26A11 SLC27A1 SLC27A3 SLC40A1 SLC66A3 SLC6A6 SLC6A8 SLC75A1 SLC9A3-AS1 SLIT3
SMAD7 SMAP1 SMG6 SMIM19 SMIM20 SMYD4 SNAPC4 SNED1 SNHG16 SNHG8 SOD3 SOX4 SOX8 SP4 SPACA9 SPAG4 SPOCK1 SPON2 SRD5A1 SRD5A3 SRPX2 SSR4 STAT5B STK11 STK35
STK38L STON1 STPG3-AS1 SUMF2 SYCE1L SYNGR1 SYT17 SYTL5 TAC3 TAF15 TAF3 TAPBP TATDN3 TBX3 TBXA2R TCEA2 TCEA3 TCEAL7 TCF3 TCFL5 TCIM TCTN1 TESK2 TFB1M TGFB1
THRAP3 TIMM9 TIMP1 TLE2 TMEM132A TMEM161B-DT TMEM187 TMEM198B TMEM205 TMEM223 TMEM35B TMEM42 TMEM52B TMEM74B TMEM91 TMEM94 TMOD1 TNFAIP2 TNFRSF21 TNS1 TNS3 TPBG TPRA1 TPST1 TPT1-AS1
TRA2A TRADD TREM1 TRIB2 TRIM63 TRIM8 TRPT1 TRPV3 TSC2 TSEN34 TSPAN11 TSPAN14 TSPYL5 TUSC1 TWIST1 TXNIP TYMP TZMP1 UBAP1 UBE2E2 ULBP3 ULK1 USP35 UST VASN
VEGFB VNN1 WBP1L WEE1 WFDC3 WHR1 WSCD2 XYLT2 YPEL3 YPEL4 ZBTB25 ZBTB47 ZC3H12D ZCCHC14 ZCWPW1 ZDHHC14 ZFAND3 ZFAS1 ZFP2 ZFPM1 ZFTA ZMIZ1 ZMIZ1-AS1 ZMYND12 ZNF133
ZNF250 ZNF274 ZNF277 ZNF350 ZNF395 ZNF436-AS1 ZNF503 ZNF57 ZNF581 ZNF582-DT ZNF610 ZNF627 ZNF667 ZNF667-AS1 ZNF691 ZNF7 ZNF766 ZNF800 ZNF862 ZNF883 ZNRF1 ZP1 ZSCAN18 ZSWIM8

Genes that go down (940):
AASS, ABCF1, ABCF2, ABRACL, ABT1, ACAT2, ACER3, ACSL3, ACTR1A, ACTR2, ACTR3, ADAT1, ADI1, ADIPOR2, AGO2, AIFM1, AKAP8L, ALAS1, ALDH1A1, ALG13, ANAPC7, ANKRD35, ANKRD54, ANLN, ANP32E,
ANXA2P2, AP2M1, AP3B1, APC, API5, APOBEC3C, APTX, AQR, AREL1, ARF1, ARFGAP2, ARFGEF1, ARFGEF2, ARHGAP29, ARHGDIB, ARHGEF12, ARHGEF28, ARL2BP, ARL5B, ARL6, ARMC1, ARMCX2, ARMCX5-GPRASP2, ARPP19, ARSJ,
ARSK, ASAP2, ASCC3, ATG4A, ATG4B, ATG4C, ATL1, ATP6V0A2, ATP6V0D1, ATP6V1A, ATP6V1B2, ATP6V1C1, ATP8B1, ATPSCKMT, ATR, ATXN10, AURKA, B3GALNT1, B3GNT2, BABAM1, BAZ1A, BCAR3, BCAT1, BCL2L1, BCL2L13,
BCL7B, BCLAF1, BIVM, BLTP2, BMAL2, BMP2K, BMP4, BMPER, BNIP2, BORA, BRD7, BRMS1, BUB1, C1GALT1, C1orf21, C1QTNF2, C2CD5, C3orf38, C4orf33, CAB39L, CALD1, CALM1, CALU, CAND1, CAPN7,
CASP3, CAV1, CAVIN2, CBLL1, CBX5, CCAR1, CCBE1, CCDC134, CCDC43, CCDST, CCT2, CCT3, CCT4, CCT6A, CDC123, CDC27, CDC42EP3, CDC42SE2, CDIN1, CDK6, CENPI, CEP20, CERK, CFAP119, CGA,
CHAMP1, CHCHD3, CHD8, CHEK1, CHML, CHN1, CHORDC1, CHUK, CKAP5, CLCN5, CLIC4, CLINT1, CLIP4, CLN3, CLOCK, CLTC, CMAHP, CMTR2, CNKSR3, CNOT10, CNOT7, CNST, CNTN3, COA1, COA7,
COG3, COG7, COIL, COL12A1, COMMD9, COPA, COPE, COPS6, COQ9, CPAP, CPD, CPSF2, CPSF6, CREB3, CRK, CRNKL1, CRY1, CRYZL2P, CSNK1G1, CTNNA1, CUL1, CUL2, CXCL12, CYCS, CYP20A1,
DANCR, DCAF13, DCAF17, DCTN5, DCXR, DDX1, DDX20, DDX23, DDX39A, DDX3X, DENR, DHCR24, DHX15, DHX38, DHX57, DHX9, DIPK1A, DIS3L, DKC1, DLD, DLG1, DMC1, DNAJA1, DNAJB14, DNAJC11,
DNAJC22, DNAL1, DNMT1, DOCK10, DOLK, DPH5, DPP8, DPYSL3, DR1, DSTN, DUS2, DYNC1I1, DYNC1LI1, DYNC2H1, ECD, ECHDC1, ECI2, EEIG2, EFCAB14, EFNB2, EFTUD2, EHBP1L1, EHD3, EID3, EIF1AY,
EIF2AK1, EIF2B2, EIF3I, EIF3J, EIF4A3, EIF4G2, EIF5A2, EIF6, ELMO2, ELOVL4, ELOVL6, ELP1, EMC4, EME1, ENC1, ENPP1, ENSA, EOLA2, EPB41L2, EPHA4, ERC1, ERI1, ERLIN1, ERMP1, ETS2,
EXOC5, EXOG, EXTL2, EXTL3, FAABTP, FABP4, FAM107A, FAM171B, FAM217B, FANCI, FAR1, FARS2, FASTKD1, FASTKD2, FASTKD5, FBN2, FBXO28, FBXO30, FBXO33, FBXO45, FCF1, FDPS, FENDRR, FERRY3, FGF5,
FGFR1OP2, FH, FHOD3, FITM2, FNIP2, FRY, FTSJ3, FYTTD1, FZD6, GALNT2, GART, GAS2L3, GCAT, GCC1, GCLM, GEN1, GFM1, GGA2, GHITM, GINS4, GLIPR1, GMFG, GNAI3, GNG12, GNL2,
GNPDA1, GON7, GOT2, GPAT3, GPD2, GRAMD1C, GRAMD2B, GSPT1, GTF2A2, GTF2H1, GTF2I, GTF3C4, GTPBP4, GUF1, GULP1, GUSBP5, GYG1, H2BC6, HACD3, HAND2, HARS1, HASPIN, HAUS6, HCFC2, HDAC8,
HEATR3, HEATR5B, HEG1, HEXIM1, HHEX, HIPK3, HMGCR, HNRNPA2B1, HNRNPM, HP1BP3, HPRT1, HPS5, HSP90AA1, HSP90AB1, HSPA4, HSPA8, HSPH1, HTATSF1P2, HYCC1, IARS1, IDE, IDH1, IDH3A, IFT46, IFT56,
IL12A, IMPA1, INIP, INTS9, IPO11, IPO5, IPO8, IRAK4, ITGA4, ITGAE, JAG1, JAK2, KBTBD6, KCNK2, KCTD10, KCTD20, KDM2B, KHDRBS3, KIAA0586, KIDINS220, KIF14, KIF1B, KIF2A, KIF5B, KIFBP,
KITLG, KLF6, KLHL18, KLHL20, KNL1, KNTC1, KPNA1, KPNA5, KPNA6, L2HGDH, L3MBTL2, LAMTOR3, LANCL1, LARP4, LARS1, LATS2, LCOR, LEPROTL1, LIG4, LIMA1, LIMD1, LIN52, LINC01278, LNPEP, LOC100505501,
LOC440434, LPCAT2, LRATD1, LRP12, LRRC57, LRRC59, LRRC8C, LRSAM1, LSG1, LSM7, LTV1, LUC7L, LUZP1, LY6G5C, M6PR, MAGT1, MAMDC2, MAN2A1, MAP4K5, MAPK1, MAPKAP1, MARS2, MAT2A, MAX, MBTPS2,
MCFD2, MCL1, MCM3, MCM3AP, MDH1, ME2, MED1, MED21, MED6, METAP2, METTL13, METTL21A, METTL3, MFAP5, MFN1, MFSD6, MFSD8, MGME1, MINDY2, MINPP1, MKX, MLF2, MLLT10, MLLT11, MOCS2,
MORN2, MOSPD2, MPDU1, MPHOSPH9, MPP1, MR1, MRFAP1L1, MRPL13, MRPL27, MRPL30, MRPL35, MRPL38, MRPL42, MRPS10, MSH3, MSH6, MSRB3, MTERF2, MTFR1, MTMR1, MTMR4, MTNAP1, MTO1, MTREX, MVD,
MVP, MYL12B, MYL6, MYLK, MYO5A, MYOC, NAA15, NAA25, NAA50, NAB2, NABP2, NAPG, NASP, NCBP1, NCBP2, NCEH1, NCOA2, NCOA4, NECAP1, NEDD4, NEGR1, NEK2, NEMP1, NF2, NFATC2IP,
NIBAN1, NIN, NIP7, NLGN1, NOC2L, NOL6, NOL9, NOLC1, NOP16, NOP2, NOSIP, NPM1, NRAS, NRDC, NRP1, NSDHL, NSG1, NT5C3A, NT5E, NTAQ1, NUDT15, NUP133, NUP160, NUP58, NUP88,
NUP98, NXF1, NXPE3, OCRL, ODF2, OSBPL3, OSCP1, OXCT1, PA2G4, PABIR2, PAFAH1B1, PAK1, PALLD, PALS1, PBX3, PCYT1A, PDCD6IP, PDE4DIP, PDE5A, PDGFC, PDP1, PDP2, PDPR, PEA15, PEG10,
PEX19, PGD, PHACTR2, PHB1, PHF20L1, PHKB, PHLPP2, PHTF1, PIAS1, PIK3C2A, PISD, PITRM1, PLAT, PLEKHB2, PLPBP, PMPCA, PNN, PNPT1, POGK, POGLUT3, POLA1, POLDIP3, POLK, POLR1C, POLR2C,
POLR2D, POLR2E, POLR3B, PON2, POP1, POP4, PPIL4, PPIP5K2, PPM1B, PPP1R12A, PPP1R15B, PPP1R3D, PPP2R1A, PPP2R2A, PPP2R3A, PPP2R5D, PPP4R1, PPP4R3B, PPP5C, PPP6R1, PQBP1, PRC1, PRDX1, PRELID3A, PRELID3B,
PREPL, PRKACB, PRKAR2A, PRKAR2B, PRKDC, PRMT1, PRMT6, PRP4K, PRPF3, PRPF31, PRPF38A, PRPF38B, PRR34-AS1, PSEN2, PSG5, PSG9, PSMA2, PSMA3, PSMB1, PSMB6, PSMC3, PSMC4, PSMC5, PSMD1, PSMD11,
PSMD12, PSMD13, PSMD2, PSMD6, PSME3IP1, PSME4, PTAR1, PTCHD3P1, PTGER4, PTGES3, PTPRG, PURA, PUS7L, PXK, R3HDM1, RAB28, RAB3B, RAB5C, RABEP1, RAD17, RAD21, RALB, RARS1, RASA1, RBFOX2,
RBM12, RBM12B, RBM15, RBM22, RBM23, RBM34, RBM41, RBMX, RBMXL1, RC3H2, RCAN1, RDH11, RECQL, RFWD3, RGS4, RIMOC1, RINT1, RLIM, RNF115, RNF34, RNGTT, RNH1, ROCK2, RPAP3, RPF1,
RPL11, RPL8, RPS3, RPS6, RRM1, RRS1, RTCB, RUVBL1, S1PR3, SACS, SAE1, SAMD3, SAR1B, SCARB2, SCFD2, SCLT1, SCML1, SCN2A, SCOC, SCRN1, SCRN3, SDAD1, SDC1, SDHAF2, SDHB,
SEC13, SEC23A, SEC23IP, SEC24C, SEC61A1, SEC61A2, SEH1L, SELENOI, SEMA3A, SENP2, SEPTIN11, SEPTIN2, SERHL2, SERP1, SERTAD4, SF3B1, SF3B4, SFMBT2, SFPQ, SGK1, SGMS2, SGPP1, SHC1, SHMT1, SHOC2,
SIRT7, SKIC3, SKP2, SLC17A9, SLC25A12, SLC25A33, SLC25A46, SLC26A2, SLC35D1, SLC35G2, SLC38A1, SLC38A11, SLC4A7, SLC52A2, SLC71A2, SLC7A6, SLF2, SLIT2, SMC4, SMIM15, SMIM43, SMUG1, SNAP23, SNHG3, SNRK,
SNRPD2, SOCS2, SOX11, SPG7, SPPL2A, SPRTN, SPTY2D1, SRA1, SRFBP1, SRGAP1, SRPK1, SRRT, SS18, SSBP1, ST6GALNAC5, STING1, STIP1, STK26, STK32B, STK38, STX10, STX18, STXBP5, SUCLA2, SUCO,
SUGP2, SULT1B1, SUOX, SUPT20H, SURF4, SUSD1, SUZ12, SVIP, SWAP70, SYAP1, SYNJ1, SYNM, SYT11, TACC1, TAF1, TAF2, TAF5L, TAF9B, TARDBP, TASOR2, TBX18, TCP1, TENT5C, TFDP1, TFIP11,
TFRC, THBS1, THY1, TLK2, TM4SF1, TMCO4, TMED10, TMEM126B, TMEM138, TMEM168, TMEM200A, TMEM214, TMEM234, TMEM259, TMEM263, TMEM267, TMEM41A, TMEM43, TMTC2, TMX2, TMX3, TNFRSF19, TNFSF4, TNPO1, TOB2,
TOM1, TOPBP1, TOPORS, TOR3A, TOX, TPD52L2, TPM3, TPX2, TRAF5, TRAM2, TRAPPC13, TRAPPC6B, TRAPPC8, TRIM24, TRIM37, TRIP12, TRMT13, TRMT2B, TRMT6, TRPV2, TRUB1, TSEN2, TSLIG3B, TSN, TSR1,
TTC1, TUBA1A, TUBB4B, TUBGCP2, TUBGCP4, TWIST2, TXLNGY, TYW1, UBA3, UBA5, UBAP2L, UBE2L3, UBE3B, UBE3C, UBLCP1, UBP1, UEVLD, UGDH, UHMK1, UQCC1, UQCRC2, URB2, USP10, USP11, USP14,
USP24, USP32, USP5, USP9Y, UTP15, UTRN, VAMP3, VANGL1, VARS1, VBP1, VDAC3, VEPH1, VEZT, VIRMA, VPS26C, VPS35L, VPS45, WAPL, WDR20, WDR37, WDR4, WDR46, XPNPEP3, XPO6, XPO7,
XRCC4, XRCC5, XRN2, YTHDC2, YTHDF2, YWHAE, YWHAZ, ZBED4, ZBTB10, ZBTB2, ZBTB35, ZC3H15, ZDHHC2, ZDHHC21, ZFHX4, ZFPM2, ZFY, ZNF155, ZNF207, ZNF252P, ZNF271P, ZNF318, ZNF398, ZNF430, ZNF440,
ZNF45, ZNF451, ZNF507, ZNF510, ZNF512, ZNF536, ZNF585A, ZNF587B, ZNF605, ZNF654, ZNF721, ZNF75D, ZNF805, ZNHIT1, ZUP1

Experiment: lincSTXBP5 experiment 11
